Gene set: CRCGN015_MCF10A_48H:G05
Species: Homo sapiens
Database: Harmonizome dataset Carcinogenome Chemical Perturbation Carcinogenicity Signatures
Description: 4,4'-thiobis(6-tert-butyl-m-cresol) 33.66 um perturbation at 48 h in MCF10A (Carcinogenome)
Set type: small molecule perturbation
Association: gene-small molecule perturbation associations by differential expression of gene following small molecule perturbation
Measurement: gene expression by L1000 assay

Increased expression (1000):
WIF1 AARS1 CCDC92 PROZ MED9 ZBTB39 HOXC5 ARRB2 ACVR2B PPFIA3 RBM15B DLK1 GPR162 HLX IKZF2 LUZP4 LGI2 WDR62 SEMA7A CCDC71 GPATCH2L CCDC9 GNB3 SLC9A5 GRAP2
CABP5 TFAP4 CDT1 AIPL1 ZNF507 DPF1 SNAPC2 NRSN2 PCDHGB5 HAND2 ICAM1 MYBL1 CCDC169-SOHLH2 PIK3CA KIAA1614 PYHIN1 KLRD1 INHBC DRD5 CADM1 OR7C2 MEPE MPPED1 TMEM143 KIFC1
KCNJ6 PICK1 ART4 ARHGEF9 HSD17B6 HAO1 P3H3 CD1E PKDREJ SHC3 S1PR5 SPINT4 ZNF74 NXPH4 CCL16 WRNIP1 LRRTM2 CERK NUDT11 ARL4D PRH1-TAS2R14 KIR3DL3 GID4 ANKRD34C CENPO
TAS2R16 AMN FKBP6 TMEM121 KIR2DS4 GRM6 TAS2R4 CYP11B2 ENO2 CELA2B CLDN6 ALKBH4 SPIN2A OR10H3 KRT83 TRAPPC6A CAPN9 CHST2 TRPV6 SLC18A1 ZNF671 SNPH MASP2 OTC PRMT7
NFKBIL1 GFM1 LOC107985101 GPR176 PDE1B OR7E24 GOLGA6B COLEC10 FMO3 ZNF835 HDHD5 PIK3R5 CT55 CHST8 ITIH1 RRP9 OR5I1 SALL2 CSRNP3 CD1C PCDHGA10 NCAPH2 ONECUT1 TAS2R13 CETN1
TTPA TACO1 TAAR2 B3GAT1 PTPRN ANKRD37 TLL2 IFNA16 SDC2 CCDC82 DNAH6 ITGB2 RPGRIP1L NTSR1 RARG CRMP1 CAMKV TRPM2 CFHR3 CD1B POU5F1 OR11A1 PPP5C BSN ADCYAP1R1
IFNW1 KIAA1549L CD8A ADAM21 TMEM158 SERPIND1 NYX RBM12B CUEDC1 LIM2 CELF3 SRCAP GAGE1 IFNAR1 GRM5 PTPN6 ZNF141 BZW2 SNTG1 MYO1F VAV1 GPLD1 MAPK8 FAM117A NCR1
CYP7B1 LOC102725023 ZNF446 GIT1 SMOX DIAPH3 NMBR SLC15A3 ICAM5 HMX1 KIAA0319 ST8SIA5 STMN3 ASIC2 TCF15 GUCA1ANB-GUCA1A ZPBP CBLN1 ARID3B MRM1 KLHL26 ZP2 CD8B GPR31 PLD3
CRYGB CES3 FRY CA1 AGTR2 HNF4G YBX2 GPR12 ALX3 IFFO1 SLC49A3 OR1D2 PAX7 ADH1A PCDHGA11 TBX4 EFCAB6 TBX2 KLRF1 CCDC86 DAO SERGEF SCG2 PIGL SARM1
SLC16A8 SEPTIN4 MMP13 ZIM2 FGF23 HTR6 SLC8A2 NAGA AMT TP73 TRPM8 SHROOM2 CCDC177 TMEM259 SLC4A5 PTMS ZBED4 CD160 CEP41 DNAI4 ZNF124 PDE6H RORC FOXC2 PLGLB2
ARHGAP22 MNX1 PEX5L TRPV5 GPR21 NCR3 CBL PARP16 PTPN4 GNG13 CNNM2 SAMD14 F13B TLN2 GPR132 PRKCE KCNV2 CCR8 ARHGAP33 PTGDR BEST2 SLC17A7 KIR3DL1 SSTR2 TMEM8B
DOK2 FRMPD4 IKZF1 ZNF222 ADGRB2 GAL3ST4 TUBA8 ACSM5 FLT4 FAH NHERF4 KCNJ5 RDH16 LOC102724560 SYN1 CLDN14 SPATA17 CRYBA4 HTR1E FETUB SMPD3 LOC124907012 CYP2A13 NINL TAF6L
PRKCG CLIP3 SDK2 MAPK8IP2 TMEM59L APMAP LRFN3 DLX5 CHST4 HPGDS SLC2A4 SP4 CYTH4 KIFC3 ATP8B3 PLA2G7 GYS2 GNAT1 SIRT4 CACNA1B CACNG2 NFKB2 EPB41L5 AKT2 TRIM66
ZNF212 APOBR SYN2 MAT1A CCNJL FPR3 RFX3 SLC38A4 NFKBIB CXCR4 ANKRD44 PON1 ETV7 TRIM58 CAMK2B OR1G1 ZNF225 CDH20 ZNF221 FGF5 THOC6 F9 ARMCX5-GPRASP2 PVRIG HOXD11
KATNB1 HCN4 N4BP3 TYROBP SNTA1 UGT2B10 GPRC5D MADD ZNG1A LPA APOF SCAI KRT32 SERPINA6 NAB2 LRRC32 ATP11B FABP6 SLC2A11 CYP7A1 RASA3 PGBD5 CPLX3 KCNV1 MAGI2
PTPN7 CCDC144A ESM1 CNOT3 CRYBB1 MS4A2 OR10J1 ATG16L1 EFNB3 RAPGEF1 CCDC134 PTGIR RPUSD2 USH2A PGR NLRP3 MOCS1 NKX2-5 ANGPTL3 POU6F1 PTGDR2 ZNF816 PSKH1 KIR2DL5A CLEC5A
HNRNPC RRH PPP1R9A B3GALT1 CCDC33 SLC18A2 CD101 WDR46 CEP70 ZNF345 NFE2L3 TTC38 MCF2L2 CYSLTR2 VASH1 CIBAR1 SH2B3 CNTN5 RAVER2 CDIP1 LFNG SAGE1 SORCS3 ADCYAP1 PROP1
TOMM40 CLBA1 ULBP1 ZNF287 PPM1E MAMLD1 PRDM1 ZNF253 KALRN ADD2 ADAP1 FCHO1 ZNF132 CACNA1G SPI1 SALL1 GPR3 IL22 EYA3 PDE4A BARX1 PREX2 TEX15 ISYNA1 RDH8
GJC2 AQP8 RNF25 VCY1B ARSA SERPINF2 WNT2B PRDM8 CPLANE2 VPS50 GCNT4 ASCL2 GABRQ KCNA1 PIK3R2 OR12D3 GNRHR DCC ITGB3 STXBP5L ASCL3 CRX RNF208 ARL4C SLC10A1
RASA4B IFT27 OTOR GPR15 KCNA10 ABCD2 METTL2A IQSEC2 SAMSN1 KIF5A FUZ GABRG3 CALHM2 STIMATE VRTN MLNR SPATA6L CCNJ KIR3DL2 ADAM30 NHLH1 STON1-GTF2A1L WNT6 ELAVL4 NOX3
FAM76A CNTLN E2F2 TPSD1 KCNN3 H2BC17 SLC7A4 SSBP3 TM6SF1 ANKS1B BMP10 PNMA3 KRTAP2-3 MTSS2 OBSCN ATG7 KIR2DS2 HID1 LHB REM1 DFFB USP11 CTAGE1 PRR3 CEACAM4
TRHDE CHRM2 NID1 OR1E1 CUX2 MC5R DAGLA SACK1E DIPK2B PPEF2 NALF1 SMG9 MRPL37 GUCA1B IL13 TFPT BAAT TNFSF11 RAB35 SYNGR3 JAK3 FOXH1 VPS16 HOXA3 NRGN
CHD6 GABRB3 MAN1C1 RAP1GAP LRRC15 LRCH1 IKZF3 CDH9 CNKSR2 TMEM39B DNAJC17 HSD17B3 IGFBP5 KRT35 NCR2 GNL1 SYP MGAM2 TRABD GRK3 HTR1A MAPK11 YPEL1 INKA2 FASLG
IFNA10 WSCD1 VPS33A CD84 AMOT SCN8A REEP2 B3GALT4 CSF1 GHSR CAMK1D ZNF205 GIPR ADCY2 GRM7 INSL5 KCNMB4 DKKL1 SEMA6B NEURL1 ZNF787 DLGAP2 ZNF157 RANBP3 SLC17A4
SCN3A GDPD2 CEND1 FAM184A MAPK12 ABCB8 TBX21 ELAVL3 SCN1B ZMAT4 NPY4R2 DOC2A RAB3A RHCE CNGA1 HBQ1 DNAL4 HESX1 PTCD1 ABCG4 SLC5A2 ALAS2 CXCL3 UBQLN3 MAGEA10
C8G TAS2R7 RASA2 LIN7B KLHDC8A INA ACKR5 PPFIA2 SIGLEC9 OR7A17 IL12A TRIM11 GLI2 HRH4 APOL5 CRIPTO3 NAA11 FSHR AANAT RNF122 SLC7A8 TDRD12 FGF22 A4GNT BRDT
RFPL1 KCNJ8 EXOC6B CCR2 DNAH2 GFRA4 ZNF3 NSUN7 EMX1 NUCB1 DIRAS2 ZFPM2 MAGEB1 CTNNBL1 FEV SLC6A1 CCDC28B FABP2 FMNL1 HSF4 IL9R ATRNL1 C5AR2 B3GALT5 GPR75
SCN2A CFAP43 ALK BTBD2 SUV39H2 IFNA5 S1PR2 PLCH1 CCDC102B NPBWR2 NIPSNAP3B SIGLEC6 C4BPA ACAN SV2A PRKG1 RNF216 GNGT2 CLEC4M TDRKH PARD6A CHST1 VAV2 FAABTP FOXG1
VENTX OSGIN1 CORO1A OR2J2 TAS2R8 POLR2C LOXL1 HS3ST2 RIMBP2 B4GALT2 LIN28A NTNG2 ZNF208 SOX5 GP6 CFHR5 TRMT61A MMP9 DCAF15 UNC5C GPC1 TAS2R10 CCL7 SPO11 CCIN
RBM38 SEMA6D CACNA2D2 AHSP HABP2 SLC9A3 SOX3 KLRC4 NANOG MAGIX NR1I3 TNFSF18 LINC02210-CRHR1 PCDHB8 KIF25 TENM1 CCR1 SMIM41 FGD1 FAM135A HPR MPIG6B EPB42 ZNF254 SYNGR1
BRSK2 CHRNE STARD8 DOK5 TPST2 GRM4 NR0B2 SLC12A9 CD3E IFNA2 CACNG3 ZBTB22 BTNL2 ARHGAP44 ZNF343 AP4E1 LECT2 IL7 THEMIS2 FYN AKAP3 ETV3 SCAMP5 DPP6 KCND2
ST18 PTP4A3 TEX12 ABHD8 NTN1 PILRA THRB APOBEC3G MASP1 TIMM22 PON3 EFR3B NXPH3 TUT1 P4HA1 P2RX2 SLIT3 KCNS3 CIITA TCEANC2 CNNM1 E2F1 SLC5A7 CASS4 SLC68A1
PRSS23 TCP11 MS4A5 ZKSCAN8 ZNF34 CKB HROB MROH9 NPVF WDR25 PCSK2 PF4V1 PAX4 DNAAF3 IFIH1 IL23A ARHGEF26 MLLT1 TENT4A P2RY4 PAX1 FBXO22 CHRNB4 GPR25 RFPL3
TMEM223 PRDM13 KRTAP5-3 SLC5A4 TRIM49B FTCD PCDHB1 MPP2 NTN3 DNAH9 TMOD2 GPR137 TNFSF8 CYB5R5 ANO2 CRYM OR7C1 PRND SLC6A2 MMP25 ZNF606 FCGR2B CTF1 IL1B TAS2R9
SLC25A17 RNF17 GP5 IFNA8 OPN1MW3 FLOT1 GUCY2F TREM2 CHRNA10 BFSP2 ZNF235 ZNF154 HTR1D CNPY3-GNMT PTPRS SLC35G2 KIF24 FSTL4 ACTL8 NANOS1 CD86 GPR85 GNGT1 OAS2 RHBDL1
ADGRD2 TREH NT5M ZNF821 CDH8 THY1 ALOXE3 CYP3A7-CYP3A51P PTPRD SOCS4 RCBTB2 ZNF492 APOE PLAC1 FGF3 POLR1F TRPC6 SOX2 NEUROG3 ASXL3 OVOL3 PLA2G4C CTNND2 HMGXB3 SYN3
SPTLC3 KIF26B PPARA TOP3A LGALS9C TCEA2 GRIN2B ITM2C MAGEL2 TRPC4 RTL10 KCNC4 B4GALNT1 BTBD8 SLC2A10 CCR9 NALF2 ST6GALNAC5 FZD1 ZSCAN2 OR7A5 ACSM1 SHCBP1L ADAM29 BEND5
AJAP1 IL5 FICD SNTG2 OR2S2 IFT54 SKI RGS3 KCNQ2 NR5A1 BBC3 CAPN11 MEF2D SGPP2 GPR63 TBX6 VWA7 SLC17A2 RANGAP1 HOXC11 AGK CDC25A PCK2 ZNF548 FCAR
CLXN ST3GAL2 RBMXL2 LLGL1 DMPK DCAF4 SIGLEC8 NPHP1 PNLIPRP2 ZNF682 XCR1 RORB NEO1 MOSPD1 TAB1 PCLO NR6A1 ZNF675 OR1E2 OR2B2 H2BC11 SCN4A LEFTY1 ZNF180 JHY
CYP4F11 CNMD SLC25A30 FUT9 LCK ASGR1 A4GALT GSC2 LRRN2 MYCT1 EFHC2 LSAMP FGR PSMC3 GABRB1 PITPNM3 KLK1 NDST3 ZNF674 DPPA4 C8A FAM90A1 PARP11 OR3A3 G6PC2

Decreased expression (1000):
RGS2, KRT14, BAG3, ANXA3, PLK2, SLC25A46, MSMO1, OAT, KHDC4, TM9SF2, IARS2, TXNDC9, DSG2, ACOT9, CDPF1, UFM1, GFUS, CDC42SE1, ATP6V0E1, LRP10, ZDHHC6, ZBTB35, MT2A, WDR43, HSPA1A,
MYC, SKP1, VDAC1, ZC3H7A, ASCC3, STAMBP, ST6GALNAC2, NEK7, HSD17B7, PIGG, JPT1, CAP1, SHOC2, PDCD6IP, UROS, UBA3, CTSL, JTB, MPZL1, ELOVL6, WDR11, KRT17, YME1L1, HSPB1, ZMPSTE24,
S100A2, STUB1, TIGAR, FAM20B, TARBP1, MRPL33, CAPZA1, HACD2, EXOC1, CLTC, TUBB6, S100A8, ARL6IP5, CAB39, LAMTOR3, PPP2CA, SPRR1B, TSNAX, ASAH1, PARP4, CD58, ALDH9A1, GGNBP2, CAMLG, ORMDL2,
REEP5, YWHAB, RPS27L, UBB, TOMM6, NUCKS1, SLIRP, COL17A1, BLVRA, DENND10, TIMM9, S100A11, AKAP11, CLOCK, ENOPH1, ATOX1, SAR1B, ZBTB11, GOLGA8A, USP8, KCNK1, NIT2, BECN1, CCNB2, MICA,
IDI1, SLC22A5, PSMB4, LAMB3, TMEM87A, SLC19A2, UQCRQ, KCTD3, PSMG1, YTHDF2, COX6C, TSPYL1, COMMD8, VPS35, CMPK1, MEMO1, HEATR1, PPIP5K2, NHP2, ITGAE, TMBIM4, TMED3, TMCO1, IL18, UPF2,
CDK7, SUB1, COPB1, MRPS15, SLC39A6, TMA7, SLC35D2, POLR2K, KRT6A, TOR1AIP2, PPCS, CREG1, GTF2A2, CSNK1G3, GTPBP8, TRPC4AP, PABPC3, ARGLU1, MARCHF7, CLK4, TOR1AIP1, RCOR3, CDA, BCL10, MTDH,
MGST2, PRPS2, DDIT4, KRT7, SRPRB, XPNPEP1, IDE, HPS5, SNX24, TMEM184C, HINT1, KRT10, SPTLC1, RPS27A, MTMR6, SERPINB1, TRAPPC3, RALB, RDH11, ANXA7, HEXIM1, FKBP3, COG7, AZIN2, TRIP12,
SNRPE, TDRD7, VPS4B, SKIC2, CDC123, ARPP19, NPIPB5, SH3D19, FDFT1, MICU2, MAP7D1, MAPK9, RAB5B, PHF11, ATP6V0C, CSNK1A1, CCDC6, COX7C, ZNF587, DYNLT3, NT5C2, FNBP4, EMC6, UBE2E1, PALS1,
LAMC2, ARL5A, CNDP2, COMMD10, PTGES, ALG5, TGFBR2, FGFBP1, B2M, LANCL1, LPGAT1, RNF103-CHMP3, DCLRE1C, CLINT1, ANXA5, KIN, DECR1, ZDHHC24, WAC, PPP2R2A, GRAMD2B, FAM53C, VAT1, RLIM, FRS2,
KRT6B, ATP1B3, NCK2, DDX46, SET, NDUFB1, LGALS3BP, MTPAP, NOL8, MVP, LIMA1, XPO1, PEBP1, DNAJB1, CTR9, EPRS1, CHPT1, PIGB, MED23, MRPL3, MYCBP, TBC1D3G, SLC7A6, PROSER1, MAN2B2,
DHRS7, CTSC, CDC73, ATP6V1G1, ADI1, PPIC, CARMIL1, ITGB6, GYG1, ZMYND11, RNF4, CLTB, YTHDC1, PIGF, LSM1, PRPF18, SEC31A, BZW1, VPS26A, ANKRD17, NSDHL, RAB4A, S100A9, ELOF1, MORF4L1,
MARF1, CNOT2, COMMD3-BMI1, GTF2H1, PI3, DHX29, PIGH, PTPN13, UBP1, RBBP4, SLC35F2, KRT16, HNRNPK, MIS12, IFRD2, NDUFC1, ODAM, KDSR, PPA2, WDR1, ARPC5, TAF7, TXLNA, ACTR10, SKIC8,
DDX42, ATP13A1, SRSF3, INPP4B, NDUFS5, RPL36, KRCC1, APPL2, TCEAL4, KRT5, ARF4, MPHOSPH8, NEDD4, P2RY2, LARP1, DPY19L4, ERH, PPP6C, PITRM1, SLC41A3, VAMP8, POMP, DMXL1, LDHD, NAA35,
GPR87, AFTPH, RBMS3, SUMF2, SYNGR2, STX7, SMPDL3A, SPRR1A, LUC7L3, SLC35A5, UQCR11, RPS15A, FSTL3, OXCT1, FERMT1, ACTG1, BST2, TMEM9B, PRRG1, PFKP, ZNF185, SREK1, RPP38, SERINC1, KIAA0232,
ABI1, CCNG1, RNPEP, OXSM, PLIN3, DYNC1I2, PRMT5, SPCS1, NCK1, PPP4R1, PABPC1, DAZAP2, STAT3, LAMTOR2, CLN5, MCM9, PLAC8, SEC24A, UAP1, GOLT1B, HNRNPA2B1, DAAM1, NR2F2, SRSF2, MCUR1,
NUP43, EIF4EBP3, NDC1, ATP5MJ, SEC61A1, KANSL1, FASTKD3, WSB2, CSTA, HSPA4L, RPS26, HIGD1A, RBM39, DCAF6, REXO2, ARMCX6, TMEM267, SKIC3, PJA2, SPOP, HNRNPDL, SRP72, UIMC1, YIF1A, UBR5,
FER, SERPINE2, MED4, DYNLL1, NSA2, NMI, RPRD2, YWHAZ, RTRAF, TJP1, WASHC4, PRDX1, GAPVD1, GOLPH3, IBTK, ZNF106, ABCE1, LTBR, AIMP1, RAB11A, ELOVL1, TMEM33, ACBD3, ATP5F1A, KRT81,
CASP7, IGF2BP2, ACY1, TCF12, TCERG1, SNX2, PIK3C2A, F3, ASAP1, GRSF1, STOM, BBIP1, NOLC1, AFG3L2, NUP54, TM2D1, AVPI1, NMRK1, CLCA2, ASDURF, SKAP2, WDR37, LGR4, AGMAT, PALLD,
IGFBP7, RBBP7, CTSB, CCNDBP1, SON, TMSB4X, CAPN7, MED28, DDHD2, GTF2H5, LIPG, SNRPG, HNRNPF, GALE, RIOK2, EIF3I, RPS27, GIN1, DNAJC1, CH25H, GOLGA7, PPP1R8, SEC23IP, TERF2IP, FLRT2,
KIF14, IVL, PRPF39, IL6ST, USP14, CAPZA2, FBXW4, YIPF5, CAND1, HARS1, SRPX, ZZZ3, SUCLA2, MRFAP1L1, CDC23, SOX15, POLR2B, SMAD2, MFSD1, RRAGC, ZC3H11B, SPRR2B, MYL12B, APH1A, ACTR6,
NCOA4, BICD2, STXBP1, EBNA1BP2, BTBD1, SYNGAP1, GNG12, TMEM168, SPG11, ERLIN2, G3BP1, DSC3, BCL7B, SECISBP2L, RAPGEF6, ANP32E, EXOSC8, SACS, LSM8, MSRB2, COX17, SRRM1, NDUFB3, GALNT2, UQCRC2,
WDR12, MRPL39, VANGL1, ECD, NPC2, SEC23A, LINC02762, TMED7, OSBPL9, DNAJC9, PYGL, ATMIN, DDX5, NDUFS4, KIF2C, TRAM1, LYSET, CPNE3, QDPR, CIB1, TSPO, PITX1, GYS1, KLF5, KMT5B,
TM9SF3, SLC16A4, SACM1L, RXYLT1, RAI1, TFG, RPL36AL, CLIP1, RETREG3, ATG9A, NDFIP1, DERL2, PRKAR1A, NDUFA3, CLTA, SLC31A2, YTHDF3, TM7SF3, SUCLG2, CCNI, ALG8, SSR1, TMOD3, BAZ1A, MKNK2,
ALG11, NPR2, ANP32B, SEC11A, SERPINB8, G3BP2, SREBF1, ITPRID2, PPP1CB, COX5A, SCRIB, DCK, SLTM, ADRB2, TAF1D, MACROH2A1, CBX3, ZNF410, OXA1L, ACLY, SLC39A4, VPS28, TNFRSF10B, PPID, COMMD3,
RPS13, KDM3B, SRRD, TOM1L1, PFDN1, CASP6, GNL3, HDAC1, IARS1, HP1BP3, DNTTIP2, CD24, RPLP1, DMAC2L, EAPP, SOAT1, GJB3, TSPAN14, RPS29, ECHS1, TMEM14A, ALDH1A3, MST1R, TM4SF1, MELK,
CXCL13, CNRIP1, SERPINB3, THOC7, TARS1, TMBIM6, TRAPPC8, C1GALT1C1, ZNF706, XPOT, MFAP1, CETN2, EXD2, JPT2, TACSTD2, SERBP1, COLGALT1, DHTKD1, YY1AP1, FRYL, CCND1, SSR2, TGM1, EPS8L2, UGGT2,
CASZ1, DARS1, RPL27A, TIMM17A, SLC25A24, NUP133, PMF1-BGLAP, EIF5B, CLIC4, SLC75A1, TUBA4A, CLIP4, TDP1, PDZD8, WAPL, DVL3, MITF, GSTP1, ZNHIT6, GRHPR, MAP3K4, OGFOD1, APEH, IGFBP6, FXYD5,
RBBP6, RBM47, CHMP4B, FNTA, TJP2, MAEA, NEMF, RSRP1, HSPA14, NOC3L, PYROXD1, TRIM16, RABAC1, LOC102724428, CD164, PDCD10, MATR3, SLC12A2, NFIB, BTN3A2, HDAC2, S100P, GMDS, ATP5PD, MEAF6,
SLC25A36, RIOX2, ATP5ME, RNASE7, MAP1LC3B, TCN1, DHX15, STK25, ACOD1, MANSC1, EOGT, PEF1, RPN2, GPRC5A, FASN, CRK, PRRG4, AKAP8, NOP10, DLGAP3, MAP7, AAR2, CRTC3, PLP1, MFAP3,
MZT2A, PTGES3, ARPC1B, MRPS31, GPATCH2, TRIM6-TRIM34, ANXA8L1, UBAP1, CCT3, TYRP1, TIA1, LYPLA1, PCBD1, CAVIN2, GALNT15, SPATA20, PTOV1, UBE2NL, MPV17, B4GALT4, RPRD1A, AKTIP, VMP1, ABCF3, PPIH,
ZNF189, LXN, MISP, RPL26L1, CHMP7, ACOX3, NME4, FAM193B, ASH2L, CTSH, SEMA3C, GMFB, POP5, MPPE1, AVEN, NFKBIA, SNX3, MAT2B, RETSAT, SEPTIN8, ATF6, JMJD1C, AKIRIN1, POTEF, SLC52A2,
SSH3, NRBF2, CYB561D2, RSAD1, RAB7A, AHNAK2, MPC1, CANX, SLC25A3, ACSL3, MALT1, CAPZB, WDR82, CEBPA, NCBP3, USP33, IFT88, UQCR10, GPN1, CCT6A, PSMG2, MTUS1, DHCR7, LRBA, RPL13A,
MFN1, INPP5F, LPIN1, DSG3, COQ2, HMGN1, TSPAN1, HRAS, FIS1, RNMT, CHD1, PIEZO2, CTPS1, GAK, UBA6, SLC46A3, MZT2B, UTP3, PURA, SEC24B, ACSL1, TIMP4, ARL6IP1, PRSS8, S100A3,
PAQR6, NADSYN1, DKK1, CTSG, LOC124907782, BAZ2B, RARRES1, RNF14, TFB2M, SUCO, BCLAF1, RPS12, RNF111, ATP5PF, COX6B1, ERLIN1, SLC25A2, RBM25, RPL30, DTD1, TDG, DCTN4, REV1, WASF2, TIMM10B,
CD81, CTAGE8, INTS3, RBM4, LAMTOR5, PM20D1, UTP11, MGST3, MAGT1, INTS6, EIF4B, MOAP1, TIMM13, MTX1, ALDH18A1, DDTL, TNS2, SIX1, CRYL1, TFF1, BCAP29, CNIH1, ERCC5, LRRFIP1, OAZ1,
LCMT2, TSPAN3, GPHRA, ANKLE2, RPL17-C18orf32, PEX3, ATP5F1E, MED7, U2SURP, TRIAP1, PSMD5, HADHB, ANKFY1, CARS2, EIF2B5, CCDC59, ATP8B1, KIF5B, PPP1CA, CALM1, ARPC2, CACYBP, COPZ1, SERINC3, H3-3A,
SELENOT, IKZF5, CTNNB1, DCTN3, RFK, RBM3, ACTN4, RAP1GDS1, KRT15, RTCA, SQLE, GCNT1, HSPA1B, ARL10, PRKAG1, AKAP10, XPC, PSMD14, RAB5IF, NEDD8, METTL8, BNIP2, MAP4K4, SELENOW, SNX19,
RPL39, GSTK1, SPPL2A, KLK6, FUT8, JAK1, GPBP1L1, ISCU, TTC1, FHL2, METTL9, CNOT9, SAA2, SERPINB7, DCBLD2, ATRAID, GMIP, CLNS1A, LMBRD1, RTCB, PSMA3, IPO7, SLC35H1, POLR3E, TOB1,
GCSH, PSMA4, UGCG, NPC1, SEMA4D, ATP1A4, LYRM1, SDR39U1, TRIM22, PRDX5, CNN2, ERGIC2, PRNP, ARFIP2, SRP14, ZNF207, EHBP1, TBCA, DDX23, KDM2A, STX12, HAX1, ACTR3, TMEM165, DUSP14,
KIF2A, BIRC2, SAP30L, TIMM23, ZNHIT3, MNT, DCUN1D1, SLC30A9, RNF38, MRPS7, SPAG1, RPL23A, IRX4, PCMT1, MRPL58, PSPC1, NPEPPS, CRTAP, CMC2, SLC27A2, LYRM2, NAPG, UBE2B, PTDSS1, EDF1
